Idoxuridine_NCI-H1792
Homo sapiens, Harmonizome dataset Tahoe Therapeutics Tahoe 100M Perturbation Atlas

Idoxuridine perturbation in NCI-H1792 cell line (Tahoe Therapeutics)

Set type: drug perturbation
Association: gene-drug perturbation associations by differential expression of gene following drug perturbation
Measurement: gene expression by RNA-seq

Increased expression (100):
- NAMPT (nicotinamide phosphoribosyltransferase)
- RBM39 (RNA binding motif protein 39)
- PCBP2 (poly(rC) binding protein 2)
- HIF1A (hypoxia inducible factor 1 subunit alpha)
- HSPA5 (heat shock protein family A (Hsp70) member 5)
- KDM3A (lysine demethylase 3A)
- GOLGA4 (golgin A4)
- APP (amyloid beta precursor protein)
- SOD2 (superoxide dismutase 2)
- FNDC3B (fibronectin type III domain containing 3B)
- RICTOR (RPTOR independent companion of MTOR complex 2)
- DSCAM (DS cell adhesion molecule)
- OS9 (OS9 endoplasmic reticulum lectin)
- CD44 (CD44 molecule (IN blood group))
- HIVEP2 (HIVEP zinc finger 2)
- KDM2A (lysine demethylase 2A)
- ATP13A3 (ATPase 13A3)
- SIPA1L1 (signal induced proliferation associated 1 like 1)
- ZFAND3 (zinc finger AN1-type containing 3)
- ITGB1 (integrin subunit beta 1)
- PTPN12 (protein tyrosine phosphatase non-receptor type 12)
- HSP90B1 (heat shock protein 90 beta family member 1)
- ARHGAP5 (Rho GTPase activating protein 5)
- ELL2 (elongation factor for RNA polymerase II 2)
- WAC (WW domain containing adaptor with coiled-coil)
- KMT2C (lysine methyltransferase 2C)
- USP34 (ubiquitin specific peptidase 34)
- SMAD3 (SMAD family member 3)
- UBE2H (ubiquitin conjugating enzyme E2 H)
- ABCA1 (ATP binding cassette subfamily A member 1)
- OSMR (oncostatin M receptor)
- PRRC2C (proline rich coiled-coil 2C)
- CHD1 (chromodomain helicase DNA binding protein 1)
- PJA2 (praja ring finger ubiquitin ligase 2)
- HSP90AB1 (heat shock protein 90 alpha family class B member 1)
- SIK3 (SIK family kinase 3)
- OGA (O-GlcNAcase)
- NPM1 (nucleophosmin 1)
- CANX (calnexin)
- YTHDC1 (YTH N6-methyladenosine RNA binding protein C1)
- SPRED2 (sprouty related EVH1 domain containing 2)
- CSDE1 (cold shock domain containing E1)
- PABPC1 (poly(A) binding protein cytoplasmic 1)
- BACE2 (beta-secretase 2)
- TJP1 (tight junction protein 1)
- GPCPD1 (glycerophosphocholine phosphodiesterase 1)
- TBL1XR1 (TBL1X/Y related 1)
- PDIA3 (protein disulfide isomerase family A member 3)
- FAM20C (FAM20C golgi associated secretory pathway kinase)
- BZW1 (basic leucine zipper and W2 domains 1)
- AGFG1 (ArfGAP with FG repeats 1)
- CNOT2 (CCR4-NOT transcription complex subunit 2)
- PICALM (phosphatidylinositol binding clathrin assembly protein)
- RBM25 (RNA binding motif protein 25)
- HNRNPA1 (heterogeneous nuclear ribonucleoprotein A1)
- TPR (translocated promoter region, nuclear basket protein)
- SEC23A (SEC23 homolog A, COPII component)
- P4HA2 (prolyl 4-hydroxylase subunit alpha 2)
- EIF4H (eukaryotic translation initiation factor 4H)
- ELP2 (elongator acetyltransferase complex subunit 2)
- NPC1 (NPC intracellular cholesterol transporter 1)
- MARCHF6 (membrane associated ring-CH-type finger 6)
- HAS2 (hyaluronan synthase 2)
- ROCK1 (Rho associated coiled-coil containing protein kinase 1)
- CEP95 (centrosomal protein 95)
- AKAP12 (A-kinase anchoring protein 12)
- SREBF2 (sterol regulatory element binding transcription factor 2)
- EIF2AK3 (eukaryotic translation initiation factor 2 alpha kinase 3)
- USP3 (ubiquitin specific peptidase 3)
- MARS1 (methionyl-tRNA synthetase 1)
- MAPK8 (mitogen-activated protein kinase 8)
- STRN3 (striatin 3)
- SUCO (SUN domain containing ossification factor)
- COPA (coat protein complex I subunit alpha)
- BIRC3 (baculoviral IAP repeat containing 3)
- PTPN14 (protein tyrosine phosphatase non-receptor type 14)
- CLTC (clathrin heavy chain)
- RAB1A (RAB1A, member RAS oncogene family)
- STAT3 (signal transducer and activator of transcription 3)
- SRP54 (signal recognition particle 54)
- RUNX1 (RUNX family transcription factor 1)
- DYRK1A (dual specificity tyrosine phosphorylation regulated kinase 1A)
- PELI1 (pellino E3 ubiquitin protein ligase 1)
- ARID4B (AT-rich interaction domain 4B)
- UBR5 (ubiquitin protein ligase E3 component n-recognin 5)
- TRIO (trio Rho guanine nucleotide exchange factor)
- SMURF1 (SMAD specific E3 ubiquitin protein ligase 1)
- PTBP2 (polypyrimidine tract binding protein 2)
- APLP2 (amyloid beta precursor like protein 2)
- PDE8A (phosphodiesterase 8A)
- ITCH (itchy E3 ubiquitin protein ligase)
- RERE (arginine-glutamic acid dipeptide repeats)
- NR3C1 (nuclear receptor subfamily 3 group C member 1)
- PPP2R2A (protein phosphatase 2 regulatory subunit Balpha)
- PITPNC1 (phosphatidylinositol transfer protein cytoplasmic 1)
- SMG1 (SMG1 nonsense mediated mRNA decay associated PI3K related kinase)
- RNF24 (ring finger protein 24)
- RLF (RLF zinc finger)
- ANKRD11 (ankyrin repeat domain 11)
- DENND4A (DENN domain containing 4A)

Decreased expression (100):
- VIM (vimentin)
- GAPDH (glyceraldehyde-3-phosphate dehydrogenase)
- TMSB10 (thymosin beta 10)
- ITPR1 (inositol 1,4,5-trisphosphate receptor type 1)
- FN1 (fibronectin 1)
- CDH13 (cadherin 13)
- FTL (ferritin light chain)
- HMGA2 (high mobility group AT-hook 2)
- PDE4D (phosphodiesterase 4D)
- RPLP1 (ribosomal protein lateral stalk subunit P1)
- PHLDA1 (pleckstrin homology like domain family A member 1)
- DPYD (dihydropyrimidine dehydrogenase)
- LOX (lysyl oxidase)
- PSD3 (pleckstrin and Sec7 domain containing 3)
- RPS8 (ribosomal protein S8)
- RPS19 (ribosomal protein S19)
- IGFBP3 (insulin like growth factor binding protein 3)
- SDK1 (sidekick cell adhesion molecule 1)
- AGAP1 (ArfGAP with GTPase domain, ankyrin repeat and PH domain 1)
- TIMP1 (TIMP metallopeptidase inhibitor 1)
- CAMK1D (calcium/calmodulin dependent protein kinase ID)
- NDRG1 (N-myc downstream regulated 1)
- NRG1 (neuregulin 1)
- S100A6 (S100 calcium binding protein A6)
- EGR1 (early growth response 1)
- MAGI2 (membrane associated guanylate kinase, WW and PDZ domain containing 2)
- RPS6 (ribosomal protein S6)
- TGFB1 (transforming growth factor beta 1)
- RPL36 (ribosomal protein L36)
- OXR1 (oxidation resistance 1)
- APBB2 (amyloid beta precursor protein binding family B member 2)
- EDIL3 (EGF like and discoidin domains 3)
- MSRB3 (methionine sulfoxide reductase B3)
- RPS25 (ribosomal protein S25)
- MTSS1 (MTSS I-BAR domain containing 1)
- ZFP36L1 (ZFP36 like 1 zinc finger CCCH-type)
- PLIN2 (perilipin 2)
- MAML3 (mastermind like transcriptional coactivator 3)
- GBE1 (1,4-alpha-glucan branching enzyme 1)
- MT2A (metallothionein 2A)
- RPS29 (ribosomal protein S29)
- SERPINE2 (serpin family E member 2)
- RPL17-C18orf32 (RPL17-C18orf32 readthrough)
- GNAS (GNAS complex locus)
- PKM (pyruvate kinase M1/2)
- RPS27 (ribosomal protein S27)
- TMTC1 (transmembrane O-mannosyltransferase targeting cadherins 1)
- RPL28 (ribosomal protein L28)
- SYT1 (synaptotagmin 1)
- DST (dystonin)
- RPL34 (ribosomal protein L34)
- MEF2A (myocyte enhancer factor 2A)
- ASPH (aspartate beta-hydroxylase)
- RPS17 (ribosomal protein S17)
- RPL35A (ribosomal protein L35a)
- LGALS1 (galectin 1)
- SUMF1 (sulfatase modifying factor 1)
- TFPI2 (tissue factor pathway inhibitor 2)
- RPL31 (ribosomal protein L31)
- GALNT18 (polypeptide N-acetylgalactosaminyltransferase 18)
- RPL37A (ribosomal protein L37a)
- RPL18 (ribosomal protein L18)
- DDIT3 (DNA damage inducible transcript 3)
- NPAS2 (neuronal PAS domain protein 2)
- RABGEF1 (RAB guanine nucleotide exchange factor 1)
- TIMP3 (TIMP metallopeptidase inhibitor 3)
- CD55 (CD55 molecule (Cromer blood group))
- NFKBIZ (NFKB inhibitor zeta)
- RPS12 (ribosomal protein S12)
- PRG2 (proteoglycan 2, pro eosinophil major basic protein)
- HIPK2 (homeodomain interacting protein kinase 2)
- PRKCA (protein kinase C alpha)
- RPLP0 (ribosomal protein lateral stalk subunit P0)
- GPC6 (glypican 6)
- RACK1 (receptor for activated C kinase 1)
- ABL2 (ABL proto-oncogene 2, non-receptor tyrosine kinase)
- RASAL2 (RAS protein activator like 2)
- LRRFIP1 (LRR binding FLII interacting protein 1)
- FLNB (filamin B)
- DIAPH2 (diaphanous related formin 2)
- RPL11 (ribosomal protein L11)
- MARCKS (myristoylated alanine rich protein kinase C substrate)
- RPL7A (ribosomal protein L7a)
- FTH1 (ferritin heavy chain 1)
- KCNMA1 (potassium calcium-activated channel subfamily M alpha 1)
- SAMD9 (sterile alpha motif domain containing 9)
- NAV1 (neuron navigator 1)
- BCAT1 (branched chain amino acid transaminase 1)
- CLMP (CXADR like cell adhesion molecule)
- EXOC4 (exocyst complex component 4)
- ZNF804A (zinc finger protein 804A)
- MECOM (MDS1 and EVI1 complex locus)
- TMSB4X (thymosin beta 4 X-linked)
- EIF2AK2 (eukaryotic translation initiation factor 2 alpha kinase 2)
- SCD (stearoyl-CoA desaturase)
- TPI1 (triosephosphate isomerase 1)
- AADAC (arylacetamide deacetylase)
- RPL12 (ribosomal protein L12)
- PTMA (prothymosin alpha)
- LOC112694756 (uncharaterized LOC112694756)
